# CDKL4 knockdown 96h HT29

Organism: Homo sapiens
Source: Enrichr library L1000 Kinase and GPCR Perturbations
Set type: genes differentially expressed after knockdown, knockout, mutation or overexpression of the named gene
Resource: https://clue.io/

Up-regulated or higher (300):
AANAT, ABCD4, ABCG5, ABHD6, ACKR5, ADAMTSL4, ADGRL1, AGRP, AGTR1, AHSG, AMBN, AMN, AOC4P, APOB, APOBEC3G, APOH, ARHGAP35, ARHGEF1, ATN1, AVPR1A, B3GALT5, BAK1, BANF1, BBC3, BBOX1,
BRD7, BTBD7, BTN2A1, BTRC, C11orf16, CACNA1E, CACNA2D1, CANT1, CBX5, CC2D1A, CCDC87, CCR4, CD2, CD300A, CD3E, CD40LG, CD5, CDC40, CDH3, CDH6, CEACAM4, CENPT, CHAT, CHRD, CIITA,
CLBA1, CLCN7, CNKSR1, COLEC12, CPM, CPT2, CRHR1, CSF2RA, CT55, CTLA4, CTRL, CTSK, CYP2R1, DENR, DGCR11, DIRAS2, DNAL4, DOCK6, DPH2, DSCC1, DVL2, ECH1, EDN2, EEF2KMT, EIF3M,
EMX1, ENTPD5, ERN1, ESRP2, EXPH5, FAM153A, FAM76A, FARS2, FASTKD4, FGF18, FMR1, FRMD1, FRS3, FUZ, GBX1, GEMIN2, GFER, GFRA2, GGTLC2, GLI2, GOT1, GPER1, GPR162, GPR173, GRIA4,
GSK3A, GSTA3, GSTZ1, GTPBP1, H4C2, HACL2, HFE, HNF1A, HNF1B, HNRNPH3, HOXB9, HRG, HSPG2, HTR1A, HTR3B, HYAL3, IBTK, IGFALS, IL16, IL25, IL37, ILRUN, INPP5K, IRF2BP1, ITGAX,
KATNIP, KCNAB3, KCNIP2, KCTD17, KHDC4, KNOP1, KRT75, LCE2B, LCK, LEP, LINC01558, LIPE, LMF2, LOC100505870, LOC100506571, LOC339290, LRRC61, LSM2, LZTS3, MAP1A, MAP3K10, MAP4K1, MAPK4, MATN1, MED12,
MEP1B, MINK1, MKRN7P, MMACHC, MOGAT2, MOK, MPC2, MRPL35, MRPS10, MRTFA, MT1E, MT1G, MT2A, MTF1, MTFR1, MTHFR, MTMR8, MVP, N4BP3, NAA80, NDOR1, NELFE, NEMF, NEUROD1, NHERF4,
NIPAL2, NOL12, NPTXR, NRL, NUDCD3, NUP42, OMG, OPLAH, OR5I1, ORC6, OSBPL7, P2RX2, PACSIN3, PCDH17, PCDHA5, PCID2, PDCD6, PDE1B, PDE2A, PEF1, PEX5, PHGDH, PHYHIP, PIWIL2, PLA2G6,
PLEKHO2, PNMA2, POF1B, POLE3, POLH, POLR1C, POU6F1, PPFIA2, PPIEL, PRB3, PRMT2IP, PRMT8, PRPF4, PRPF6, PRRG2, PRRX2, PSME3IP1, PTCH2, PYGO1, RAB31, RABEP2, RABGGTB, RALYL, RAMP3, RASGRF1,
RBBP9, RECQL5, RFPL3, RHOBTB2, RMI1, RNF185, RNF40, ROBO4, ROCK2, RPF1, RPIA, RPS8, RRP1, RUNDC3A, RXRB, SARDH, SASH3, SCLY, SCN3A, SCUBE3, SEC63, SEMA7A, SEPTIN4, SERPINA3, SH3GL3,
SHC3, SLA, SLC1A4, SLC20A2, SLC25A14, SLC25A28, SLC25A38, SLC35H1, SLC45A2, SLC6A11, SLC6A5, SMAD5-AS1, SMG7-AS1, SMPD3, SORBS3, SPHK2, SPN, SPP1, SRY, SSRP1, SSUH2, ST6GALNAC5, STOML1, SUMO1, SYT13,
TACR1, TBX10, TBX4, TEC, THAP11, THAP7, THRB, TLX3, TNFRSF9, TNPO3, TOP3A, TOX4, TRAPPC6A, TRMU, TRPV5, TUB, UBFD1, UBXN2B, VPS11, ZCWPW1, ZFR2, ZIM2, ZNF324B, ZNF440, ZSCAN9

Down-regulated or lower (300):
AARSD1, ABO, ACOX3, ADCY10, ADGRF1, ADRA1A, AFF4, AGBL3, ALOX12, AMOT, ANKMY2, ANKRD7, AP4E1, AP4M1, ARHGAP24, ARID4A, ASAP1-IT1, ATF4, ATP5MJ, BAG4, BDNF, BIRC2, BLZF1, BMAL2, BPTF,
BTBD3, C1GALT1C1, CABP5, CACNB3, CD226, CDC25A, CDC25C, CDKAL1, CEP135, CEP76, CEP97, CHML, CLN5, CLSTN1, CNOT9, CNTLN, COA1, CR1, CRTAM, CRYBA2, CRYGC, CT62, CTCF, CYP4A22, DDX47,
DGKE, DIAPH1, DLD, DLX2, DNM1, DPY19L1P1, DPY19L2P2, DR1, DTL, DUOX1, DYNC1LI1, EDDM3A, EIF3F, EIF4G2, EIF5A2, ELK4, ELMO2, ELOA2, EMSY, ENOPH1, EPPIN, ERAP1, EXO1, EXOG, F2RL3,
FAM120C, FASTKD2, FBLN2, FBLN5, FBXO4, FBXO5, FER1L4, FKRP, FPR2, G6PC1, GABRG3, GALNS, GAPDH, GARNL3, GLRA1, GMEB2, GNGT1, GNPDA1, GNRHR, GOLGA6A, GOLGB1, GP1BB, GP5, GPN3, GPR37,
GPR50, GPR85, GRM1, GTF2H1, HGC6.3, IER3, IFNA8, IGHV5-78, IMPG1, INPP1, INSL3, IPO5, IREB2, IST1, ITGB3, IVNS1ABP, KCNV2, KDM3A, KDM5A, KHDC1L, KIAA1549L, KRTAP4-7, KRTAP5-9, LAMB4, LAMP2,
LARP4B, LGALS8, LINC00328, LOC399904, LOC400084, LRIT1, LSM14B, MAGEB2, MAGEB4, MAP4, MAPKAPK2, MAPRE1, MED21, METTL13, MEX3D, MFAP3L, MLX, MNAT1, MTMR1, MYEF2, N4BP1, N4BP2L2-IT2, NCKAP1, NCSTN, NEIL1,
NIN, NOL10, NOP14-AS1, NOSIP, NOTCH1, NR2F6, NSUN6, ONECUT1, OR1G1, OR7C2, PAH, PAQR5, PCDHB17P, PDC, PDS5B, PEAK1, PIAS2, PIAS3, PIK3R3, PITX2, PNLIP, POFUT1, POLR2B, POLR2I, POLR2J,
POMZP3, PPEF2, PPP1R12A, PPP3R1, PRKD1, PRPF8, PRR7, PTBP1, PTGER2, PTPN12, PTPN21, QSER1, RAB11FIP1, RAB3GAP1, RARB, RASA3, RCAN3, RCOR3, RELB, RIF1, RNLS, ROR1, RORB, ROS1, RP2,
RPL10, RPL13, RPL13P5, RPL19, RPL23A, RPL24, RPL27, RPL7A, RPL9, RPLP1, RPLP2, RPS10, RPS13, RPS19, RPS23, RPS27, RPS27A, RPS6, RPS6KA1, RREB1, RTF1, S100A10, S100G, SAA3P, SAE1,
SEC23B, SENP2, SEPTIN8, SERTAD2, SETD2, SGCB, SH3BGR, SIAH1, SLC25A10, SLC25A21, SLC35F6, SLC48A1, SLC5A4, SLC5A6, SLC9A6, SMARCA4, SMARCC1, SMC1A, SMG1, SOHLH2, SOX30, SP2, SPACA1, SPC25, SPIDR,
SPRING1, SPTA1, SSR2, ST20, ST3GAL4, STAG1, STRAP, STX3, TACC1, TAS2R8, TAS2R9, TBCB, TCAF1, TCF3, TCL6, TECR, TEX12, TEX261, TIMM17A, TLE4, TMEM50A, TMF1, TNKS, TP53AIP1, TPT1,
TRIM26, TRPM3, TSC22D3, TSC22D4, TTLL4, TUBGCP5, UBA52, UBXN7, UNKL, UQCRFS1, VAT1, WNT8B, ZBTB33, ZBTB43, ZBTB6, ZFP64, ZFPL1, ZFY, ZNF14, ZNF157, ZNF35, ZNF484, ZNF75D, ZNF770, ZNF814
